BRD-K02708799_GSK-1059615_LNCAP_3_h_10_um
Homo sapiens, Harmonizome dataset LINCS L1000 CMAP Signatures of Differentially Expressed Genes for Small Molecules

Set type: small molecule perturbation
Association: gene-small molecule associations by differential expression of gene following small molecule perturbation
Measurement: gene expression by L1000 assay

Increased expression (45):
TXNL4B MYO6 AZGP1 IGFBP2 LPIN1 KDM3A HLA-DQB1 TSC22D3 GBP2 DKK3 1060P11.3 SLC35E2B NIBAN1 COQ8A PBX3 EIF3D DEPP1 NEFL ANKRD10 FOXG1 MINDY1 DLK1 CRABP2 SERPING1 DNM1L
MAPK13 TXNIP ARHGAP32 MT1M ZBTB16 GATA3 COL9A2 ITM2A KHDC4 CCL20 SERPINA3 SOD2 HLA-DQA1 MOXD1 SYNM SEMA3C ENAH PPL HES1 IDH2

Decreased expression (41):
- ACTA2 (actin alpha 2, smooth muscle)
- ALCAM (activated leukocyte cell adhesion molecule)
- C6orf62 (chromosome 6 open reading frame 62)
- CALB1 (calbindin 1)
- CD24 (CD24 molecule)
- CD59 (CD59 molecule (CD59 blood group))
- CDC25A (cell division cycle 25A)
- CEACAM5 (CEA cell adhesion molecule 5)
- COL3A1 (collagen type III alpha 1 chain)
- DDIT4 (DNA damage inducible transcript 4)
- DUSP14 (dual specificity phosphatase 14)
- FGFR2 (fibroblast growth factor receptor 2)
- FXYD2 (FXYD domain containing ion transport regulator 2)
- GLS (glutaminase)
- KCNJ16 (potassium inwardly rectifying channel subfamily J member 16)
- LDHB (lactate dehydrogenase B)
- LSM6 (LSM6 homolog, U6 small nuclear RNA and mRNA degradation associated)
- LY75 (lymphocyte antigen 75)
- MAT2A (methionine adenosyltransferase 2A)
- MSMO1 (methylsterol monooxygenase 1)
- MYH10 (myosin heavy chain 10)
- NAT1 (N-acetyltransferase 1)
- NETO2 (neuropilin and tolloid like 2)
- NPR3 (natriuretic peptide receptor 3)
- NR4A3 (nuclear receptor subfamily 4 group A member 3)
- NTRK2 (neurotrophic receptor tyrosine kinase 2)
- PFN2 (profilin 2)
- PPP2R3C (protein phosphatase 2 regulatory subunit B''gamma)
- PROM1 (prominin 1)
- PRPF4 (pre-mRNA splicing tri-snRNP complex factor PRPF4)
- PTGER4 (prostaglandin E receptor 4)
- RPL39L (ribosomal protein L39 like)
- SACS (sacsin molecular chaperone)
- SLC27A2 (solute carrier family 27 member 2)
- SMCO4 (single-pass membrane protein with coiled-coil domains 4)
- SRGN (serglycin)
- SRI (sorcin)
- TFF3 (trefoil factor 3)
- THBS1 (thrombospondin 1)
- TYRP1 (tyrosinase related protein 1)
- UGCG (UDP-glucose ceramide glucosyltransferase)
